Gene set: CPC006 NCIH596 6H-hki-272-10.0
Species: Homo sapiens
Database: Enrichr library LINCS L1000 Chem Pert
Set type: genes differentially expressed after treatment with a drug or compound
Resource: https://clue.io/

Up-regulated or higher (106):
- ABR (ABR activator of RhoGEF and GTPase)
- AKR1C3 (aldo-keto reductase family 1 member C3)
- ALDH3A2 (aldehyde dehydrogenase 3 family member A2)
- ANP32E (acidic nuclear phosphoprotein 32 family member E)
- AP1M2 (adaptor related protein complex 1 subunit mu 2)
- ARHGAP28 (Rho GTPase activating protein 28)
- ARL6IP1 (ARL6 interacting reticulophagy regulator 1)
- ATP6V0E1 (ATPase H+ transporting V0 subunit e1)
- BATF (basic leucine zipper ATF-like transcription factor)
- BAX (BCL2 associated X, apoptosis regulator)
- BSPRY (B-box and SPRY domain containing)
- C5 (complement C5)
- CA12 (carbonic anhydrase 12)
- CACNG5 (calcium voltage-gated channel auxiliary subunit gamma 5)
- CCL18 (C-C motif chemokine ligand 18)
- CCL25 (C-C motif chemokine ligand 25)
- CD84 (CD84 molecule)
- CDC20 (cell division cycle 20)
- CFH (complement factor H)
- CHRDL1 (chordin like 1)
- CLPX (caseinolytic mitochondrial matrix peptidase chaperone subunit X)
- COL1A1 (collagen type I alpha 1 chain)
- CREB1 (cAMP responsive element binding protein 1)
- CTBP2 (C-terminal binding protein 2)
- CYP2E1 (cytochrome P450 family 2 subfamily E member 1)
- DICER1 (dicer 1, ribonuclease III)
- DLGAP4 (DLG associated protein 4)
- DPF2 (double PHD fingers 2)
- DSG2 (desmoglein 2)
- DTNA (dystrobrevin alpha)
- DVL1 (dishevelled segment polarity protein 1)
- EIF1AX (eukaryotic translation initiation factor 1A X-linked)
- EP400 (E1A binding protein p400)
- EPS8 (EGFR pathway substrate 8, signaling adaptor)
- ERC2 (ELKS/RAB6-interacting/CAST family member 2)
- ESYT1 (extended synaptotagmin 1)
- ETAA1 (ETAA1 activator of ATR kinase)
- FBXO42 (F-box protein 42)
- FERMT2 (FERM domain containing kindlin 2)
- FN1 (fibronectin 1)
- GULP1 (GULP PTB domain containing engulfment adaptor 1)
- HDGFL3 (HDGF like 3)
- HEBP1 (heme binding protein 1)
- HLF (HLF transcription factor, PAR bZIP family member)
- HLTF (helicase like transcription factor)
- HNRNPF (heterogeneous nuclear ribonucleoprotein F)
- HNRNPH2 (heterogeneous nuclear ribonucleoprotein H2)
- HOMER2 (homer scaffold protein 2)
- HSP90B1 (heat shock protein 90 beta family member 1)
- HSPG2 (heparan sulfate proteoglycan 2)
- IL16 (interleukin 16)
- IL17RC (interleukin 17 receptor C)
- ITGA5 (integrin subunit alpha 5)
- KARS1 (lysyl-tRNA synthetase 1)
- KHSRP (KH-type splicing regulatory protein)
- L1CAM (L1 cell adhesion molecule)
- LDLRAP1 (low density lipoprotein receptor adaptor protein 1)
- LINC00115 (long independently transcribed non-coding RNA 115)
- LTA (lymphotoxin alpha)
- LTBP4 (latent transforming growth factor beta binding protein 4)
- MNAT1 (MNAT1 component of CDK activating kinase)
- MVB12B (multivesicular body subunit 12B)
- NAXD (NAD(P)HX dehydratase)
- NFIB (nuclear factor I B)
- NOTCH1 (notch receptor 1)
- NPBWR2 (neuropeptides B and W receptor 2)
- NQO2 (N-ribosyldihydronicotinamide:quinone dehydrogenase 2)
- NR3C1 (nuclear receptor subfamily 3 group C member 1)
- NREP (neuronal regeneration related protein)
- NXT1 (nuclear transport factor 2 like export factor 1)
- OAT (ornithine aminotransferase)
- PCMT1 (protein-L-isoaspartate (D-aspartate) O-methyltransferase)
- PLCB3 (phospholipase C beta 3)
- PLEKHH3 (pleckstrin homology, MyTH4 and FERM domain containing H3)
- PLP1 (proteolipid protein 1)
- PLS3 (plastin 3)
- PLXDC1 (plexin domain containing 1)
- PLXNA1 (plexin A1)
- PMP22 (peripheral myelin protein 22)
- PMS2P5 (PMS1 homolog 2, mismatch repair system component pseudogene 5)
- PNMA2 (PNMA family member 2)
- PODNL1 (podocan like 1)
- PTK2B (protein tyrosine kinase 2 beta)
- RAP2A (RAP2A, member of RAS oncogene family)
- RFPL2 (ret finger protein like 2)
- RFX1 (regulatory factor X1)
- RHOV (ras homolog family member V)
- RIMS2 (regulating synaptic membrane exocytosis 2)
- RPL18 (ribosomal protein L18)
- SIKE1 (suppressor of IKBKE 1)
- SLC22A1 (solute carrier family 22 member 1)
- SLC30A10 (solute carrier family 30 member 10)
- SOX11 (SRY-box transcription factor 11)
- SPPL2B (signal peptide peptidase like 2B)
- SQLE (squalene epoxidase)
- SRGN (serglycin)
- SSTR3 (somatostatin receptor 3)
- STK10 (serine/threonine kinase 10)
- TADA3 (transcriptional adaptor 3)
- TCERG1 (transcription elongation regulator 1)
- TJP1 (tight junction protein 1)
- TRIM13 (tripartite motif containing 13)
- TRPM3 (transient receptor potential cation channel subfamily M member 3)
- ZNF287 (zinc finger protein 287)
- ZNF586 (zinc finger protein 586)
- ZXDB (zinc finger X-linked duplicated B)

Down-regulated or lower (72):
ABHD5, AICDA, AKT1, ALDH9A1, ALDOA, ALG12, ALX3, AP3D1, AP3S2, APOA1, ARID4B, ARID5B, ASAH1, ASGR2, ASH1L, ATF7IP, ATP6V0D1, ATP6V1G1, AURKA, B4GALT7, BBS7, BEX4, BIRC3, BRCA2, BTD,
CA4, CALY, CCL5, CD47, CDKN2D, CHD7, CLEC1B, COCH, COPS8, COX7C, DAXX, DDX47, DPYSL4, DTX2, EIF2S2, EIF3M, EYA2, FDFT1, FSTL3, FXYD6, GCAT, GPC4, HDAC6, HLA-DRA, HMOX1,
HPCAL4, IGF1R, IGFBP1, IL27RA, KDR, KLHL22, LINC00339, LINC01565, MAPKBP1, NRP1, PGM1, PPIA, PPIB, PPP1CA, PPP1R17, PSMG1, RAB27A, REX1BD, RPN1, SESN1, TDRD3, WSB1
